Gene list: Gnmt KO mouse GSE63027 sample 2908
Species: Mus musculus
Database: Enrichr library Gene Perturbations from GEO
Study: GSE63027
Set type: genes differentially expressed after knockdown, knockout, mutation or overexpression of the named gene
Resource: http://www.ncbi.nlm.nih.gov/geo/

Up-regulated or higher (305):
Hspa4l, Myom2, Dleu2, Ccdc120, Ctps1, Spryd7, Hmgb1l, Plin2, Ech1, Cisd3, Setd7, Tmem25, Slc25a4, Fitm1, Snhg3, Serpinb6a, Gas2l3, Eda2r, As3mt, Ca2, Klf10, Nap1l1, Slc25a30, Gpat3, Gprc5b,
Usp2, Tstd2, Fitm2, Lrrc51, Snord104, Chordc1, Pmm1, Obp2a, Plin3, Egr1, Epha2, D030029J20Rik, Ciart, Orc5, Rad17, 2900009J06Rik, Zfp445, Dars2, Pcif1, Camk2n2, Nicn1, Mtrf1l, Mogat1, Rpusd4, Apoa4,
Acot10, Klf6, Lad1, Cyp17a1, Mfsd2a, B230114P17Rik, Nop2, Tstd1, Ccn2, Gmnn, Arrdc3, Dnajc28, Prss8, Marveld2, Inhbe, Plscr2, Acot1, Cd36, Rpp40, H4c3, Ephx1, Lgals4, Gstm3, Upf3b, Slc25a10,
Bex4, Mrpl50, Rock2, Abcc3, Eeig1, Slc25a20, Nr1i2, Tmem184a, 2810427A07Rik, Anxa5, Vnn1, Jun, Lrp4, Pltp, Mtrr, Stat2, Mknk2, Lrp11, G0s2, Klf11, Nop56, Tdp2, Erdr1x, Atp9a, Atp6v0e2,
Ccng1, Gm3579, Bhlhb9, Stx7, Slc22a5, Ap3m1, Ankrd46, Tuba3b, Prelid2, Xlr3b, Trim24, Retsat, Zfp438, Ablim3, Ctse, Fos, Gpd1l, Lrif1, Gstt2, Me1, Arhgef16, Wdr73, Pls1, Oga, Txnip,
Rnf6, H2-T13, Tnfaip1, Leng1, Fam241b, Decr1, Plce1, Pold2, Mkrn2os, Sectm1a, Trmt5, Ren1, Cdc42bpg, Baiap2l1, Washc4, Nfkbiz, Gtf2f2, Hnmt, Ces1f, Slc16a5, Zng1, Pus7, Raet1a, Xlr4c, Hsdl2,
Ralgps2, Usp22, Tgif1, Nqo1, Rgs16, Hsph1, Slc16a7, H4c2, Rbis, Bcap29, Cyp4a31, Nup62, Hk2, H3c15, Bbs5, Pparg, Bmyc, 4833417J20Rik, Cox6b2, Nfe2l2, Higd1a, Gal3st1, 5031439G07Rik, Ttc39a, Eci1,
Abcb4, Tceal8, Gmfb, Nr1d1, Stx17, Abca5, 2010315B03Rik, Lgals1, Nolc1, H2ac23, Cdk5rap1, Xpnpep3, Btg2, Rhbdf1, STRA13, Clk3, Peds1, Hsd17b10, Cidec, 9230114K14Rik, Nrg4, Orc6, Gdf15, Abcd2, Ppp1r10,
Rai2, Zmat3, Ermp1, Rrs1, S100a11, Slc5a6, Zfp53, Ppp1r3g, H2-T7, Spast, Por, Aamdc, Rnf39, Dhdh, Cidea, Csad, Rrn3, Vma22, Ccnd1, Mapk1ip1, Ehhadh, Zbtb16, Cyp4a10, Rnf19a, Gmfg,
Cpeb1, Fbxo31, Dbp, Slc50a1, Ift38, Tgm1, Cdc42ep5, Net1, Ddias, Rhoq, Cdpf1, Tubb2a, Lpin2, Fastkd5, Gdpd3, Ppwd1, Magohb, Lepr, Smarca4, Lonrf1, Tmem70, H3f3b, Acot13, Whr1, Slc18b1,
Zfp955b, Afp, Tafa2, Eno1, Zkscan3, Dusp22, Gnai1, Hycc1, Wdr89, Tm4sf4, Aldh3a2, B230337E12Rik, Otud1, Slc22a3, Ten1, Treh, Pla2g7, Decr2, Sox6os, Hsbp1l1, Dusp6, Dnmbp, Mmaa, Mterf2, Id3,
Rab30, Serpine2, Prdx3, Tdrp, Acot9, Ppid, Cyp2c38, Atg12, Gstt3, Ugt2b37, Mtmr11, Nceh1, Chkb, Nol8, Med31, Mcm3ap, Id1, Aacs, Cyp4a14, Hspb1, Tox, Sinhcaf, Pex11a, Fads2, Rassf6,
Grpel2, Slc20a1, Junb, Oxct1, Atpsckmt

Down-regulated or lower (293):
1700018L02Rik, 1700066M21Rik, 2210016H18Rik, 2810408I11Rik, 4833411C07Rik, Aadat, Abca8a, Abca8b, Abcb11, Abcc6, Acnat2, Acsm5, Acy3, Adh4, Adh6-ps1, Adi1, Adra1b, Afm, Agxt, AI195470, AI317395, Akr1c19, Akr1c21, Akr1c6, Alas2,
Aldh1b1, Amdhd1, Angptl8, Antxr2, Apcs, Apol9b, Arhgap26, Arsg, Asns, Aspdh, Atp11a, Atp8b1, Avpr1a, AW111846, B3galt1, BC024137, BC052688, BC089597, Bcam, Bdh2, Bok, Btg1, C1ra, C1rb, C6,
C8a, C8b, C9, Ca3, Cadm4, Camk1d, Capn8, Carmil1, Ccdc122, Cdh1, Ceacam1, Cela1, Ces2a, Chic1, Cib3, Cimip3, Cirbp, Cldn1, Cldn14, Clec2h, Cnmd, Cpn2, Crybb3, Crygn, Ctsc,
Cxcl14, Cyp1a2, Cyp2b10, Cyp2c29, Cyp2c37, Cyp2c50, Cyp2c54, Cyp2c55, Cyp2c68, Cyp2c70, Cyp2d13, Cyp39a1, Cyp3a11, Cyp4f14, Cyp4v3, Cyp7a1, Dct, Ddit4, Defb1, Degs1l, Dexi, Dipk1a, Dmbt1, Crp, Dnai1, Dnajc12,
Dnajc22, Lbp, Elovl3, Enho, Enpp3, Ero1b, Esr1, Etnppl, F11, F2r, F7, Fabp5, Fam107a, Fam149a, Fam25a, Fam47e, Fam89a, Fgf1, G6pc1, Gbp10, Gbp6, Gclc, Ggcx, Gm20319, GM3601,
Gm5817, Gna14, Gnmt, Grm8, Gstp1, Gvin1, H2-L, H2-Q7, H2-T23, Hao1, Hc, Hgfac, Hhex, Hmox2, Hsd11b1, Hsd17b6, Hsd3b2, Hsd3b3, Hsd3b5, Hsd3b6, Hspa1b, Ido2, Ifi47, Ifit1, Ifitm2,
Ifitm3, Igfals, Il13ra2, Ildr2, Inhbc, Insc, Irf5, Isoc2b, Itih3, Itih4, Jpt2, Keg1, Klkb1, Leap2, Lect2, Limd2, Lipc, LOC102635020, Lratd2, Lrrc3, Ly6e, Map2k6, Mat2a, Mcm10, Megf9,
Mn1, Mocs1, Moxd1, Mpeg1, Mreg, Mug1, Mug3-ps, Nat8f2, Nfil3, Ngp, Niban2, Nlrp6, Nox4, Cnp, Nr4a1, Nrbf2, Nrbp2, Nxpe2, Olig1, Omd, Orm1, Orm2, Paics, Pdgfc, Pkdcc,
Pla1a, Pou2af2, Ppargc1a, Ppp1r14a, Ppp1r3b, Ppp1r3c, Prg4, Prodh2, Pros1, Prr16, Prtn3, Qpct, Rarres1, Rasgef1b, Rbm3, Rcl1, Reck, Rida, Rnf125, Rps4l, Rrm2, Rtp3, S100a8, S100a9, S1pr1,
Saa1, Saa2, Saa3, Saa4, Scarb1, Scnn1a, Sdf2l1, Sdr9c7, Serinc5, Serpina11, Serpina12, Serpina1c, Serpina4-ps1, Serpina6, Serpind1, Serpinf2, Setd4, Setdb2, Shb, Slc17a1, Slc17a2, Slc17a3, Slc22a30, Slc22a7, Slc26a1,
Slc30a10, Slc33a1, Slc3a1, Slc43a1, Slc45a3, Slc46a3, Slc60a2-ps1, Slco1a1, Slco2a1, Xdh, Spink1, Srd5a1, St6gal1, Sugct, Sult1c2, Sult2a8, Sult5a1, Susd4, Tapbp, Tcim, Tent5a, Tff3, Tifa, Timd2, Tmem150a,
Tmem19, Tmem268, Tmprss2, Tpst1, Tpst2, Tsc22d3, Tspyl4, Ttc39c, Txndc5, Ugt2b1, Ugt2b38, Upp2, Vegfb, Yod1, Zfand4, Zfp707, Zfp874a
